Set: AD-51-FB60_0.1uM
Species: Homo sapiens
Database: Harmonizome dataset NIBR DRUG-seq U2OS MoA Box Gene Expression Profiles
Description: Dose=0.1uM, 1-C-Ethylaminoadamantane (Novartis, 64245)
Link: https://pubchem.ncbi.nlm.nih.gov/compound/64245
Set type: drug perturbation
Association: gene-drug perturbation associations by differential expression of gene following drug perturbation
Measurement: gene expression by RNA-seq

Increased expression (23):
- RNF181 (ring finger protein 181)
- SERTAD1 (SERTA domain containing 1)
- MTLN (mitoregulin)
- NKAP (NFKB activating protein)
- S100A11 (S100 calcium binding protein A11)
- RGS12 (regulator of G protein signaling 12)
- NDUFA11 (NADH:ubiquinone oxidoreductase subunit A11)
- LGALS1 (galectin 1)
- SLC12A5 (solute carrier family 12 member 5)
- ATG4D (autophagy related 4D cysteine peptidase)
- PPP1R9A (protein phosphatase 1 regulatory subunit 9A)
- ZNF425 (zinc finger protein 425)
- LAMTOR4 (late endosomal/lysosomal adaptor, MAPK and MTOR activator 4)
- CTDSP2 (CTD small phosphatase 2)
- GSTP1 (glutathione S-transferase pi 1)
- ANAPC11 (anaphase promoting complex subunit 11)
- RPL35A (ribosomal protein L35a)
- TARS2 (threonyl-tRNA synthetase 2, mitochondrial)
- GADD45GIP1 (GADD45G interacting protein 1)
- ALKBH7 (alkB homolog 7, RNA demethylase)
- COX6A1 (cytochrome c oxidase subunit 6A1)
- MVD (mevalonate diphosphate decarboxylase)
- SDF2L1 (stromal cell derived factor 2 like 1)

Decreased expression (1008):
FN1, NIPA1, FAF2, UNKL, BRD7, IPO9, AMMECR1L, COX19, BNIP2, B4GALT1, STYXL1, MAPK14, NIP7, MAOA, KANK2, SNUPN, RDH11, UAP1, WASHC5, METTL3, AURKC, MAN1C1, SGPL1, MPPE1, AMDHD2,
TMEM230, PXDC1, TMED5, PDP2, AP2B1, RGS10, TTPAL, ZNF496, ACO1, MRPL42, COX7A2L, CLIP3, SPTLC2, DHX15, TMED10, MAP1LC3B, COL6A1, GOLGA4, VOPP1, BLMH, PITRM1, NCSTN, RTF1, BLOC1S6, HSPA14,
SEZ6L2, FGD1, DESI2, MTOR, CHKA, MAST2, TOR1B, D2HGDH, TRMT5, CRLS1, AOX1, FAM120C, EDIL3, CORO1C, ZNHIT2, MACF1, DDX1, SART3, DKC1, DYM, ASCC1, TMEM167A, DHX57, KCTD5, HINT3,
BAG2, MSL1, BRD3, SWI5, RHOQ, WASHC2A, ASIC1, ALG1, SPTY2D1, CENPT, RAB14, LTBP3, ZNF346, SERBP1, VPS8, AGO1, MAN2B1, PSAT1, SLC30A6, CYTH3, PTPRA, INTS14, SLAIN2, GIT2, CTSL,
CPNE3, THG1L, PDPN, NUFIP2, DCP2, ZBTB5, YY1AP1, SLC7A11, ELOF1, ZSCAN9, PEX19, LACTB, ACYP2, SERINC3, DERL2, BIRC2, ARSI, DELE1, NSUN4, LTO1, PPARA, TM7SF3, LUC7L3, ABCB8, ENDOD1,
KIF20A, GHDC, CAPN5, SDCBP, SETDB1, MSH6, ARL8B, FERMT2, SPAG7, ZNF814, USP47, CNOT11, BCL10, BNC2, PTPRN, NR2C2, UBE2E2, DHX8, TRIP10, KRT14, NAA35, FLRT2, COL4A1, STAM, RSAD1,
ZWILCH, PREX1, NONO, NEFL, KLHL12, EPHA2, SNX18, ZFHX3, BEX4, TMED9, SNW1, ANGEL2, KIAA1191, SF3A1, NBPF15, CPSF7, ASAP1, CCDC86, BLM, TRIM16, OCIAD1, DAAM2, PACS1, IRF2BPL, NIPSNAP2,
MAP3K7CL, NUDT21, GPATCH4, RHBDF2, ARMC7, PPP1R9B, GTPBP2, SUPT20H, RIN1, PSPC1, ZDHHC8, SEMA6B, PROSER2, TPM4, CHD8, NACC1, RPL10L, FGF13, SLC38A2, WAC, RTN4R, HAUS2, CUTC, FCF1, SS18,
NES, TMEM106B, HERC4, WDFY3, STARD8, PAPOLA, MED21, TRIM26, TNRC18, BFAR, KIF9, SLC25A17, MLXIPL, PYGO2, ATAT1, HOXB3, GTF2H1, NUP42, PER1, IQSEC2, PBK, ARG2, MRPL45, NFE2L1, LPAR4,
NAA50, ABCD3, ILRUN, SKIL, PDE10A, ATG2A, MFHAS1, DNAJA3, FZD2, ZNF326, POLD3, SF3A3, FAM91A1, UBE3B, USP34, POLK, SPTLC1, PPP2R2D, COQ10B, SLC43A3, UBE2V2, PI4KA, KBTBD2, HSH2D, CRKL,
ZBTB22, ELOA, CXADR, PLXNA1, BRCA1, TRIM8, RBSN, FSTL1, ZBED4, VANGL1, EDEM1, FAM120A, CC2D1B, NTM, PTGFRN, QTGAL, TMEM87A, NFATC3, AP3D1, SLC61A1, CHMP1B, DSN1, ABCC4, SPA17, TGIF1,
EIF2B1, GGCT, PARP14, NOTCH2, TXNDC5, DUSP28, ZSCAN32, RFC5, MEX3D, ARHGAP19, BACE2, TSPYL1, RIC8A, PMS2, MBLAC1, IPO11, MYH10, LENG1, SHROOM3, SNRNP27, DYRK3, GTF2F1, SEH1L, TSC22D1, ARHGEF19,
LRRC1, MRPL3, BCL11B, STX16, LRP12, SEC14L2, NBPF1, ACSL1, MIA3, TMEM242, GALNT10, PIK3R3, SUSD6, MRI1, CASKIN2, GPHRA, APBB2, FIP1L1, SORT1, RWDD1, MFAP3L, PRR3, PEX39, GLMP, HSPA5,
APLP2, FDX1, DNAJC19, POLR3E, ADRA2C, KLHDC4, LARS2, RBL1, PCDHB16, MDN1, CASP7, SP140L, MAP2K1, UBR7, SEPTIN6, PREPL, TMEM121, ACTG1, CAPN2, TIMM8A, KNOP1, ABHD2, G6PC3, BTRC, SRSF1,
SUMO4, DHDDS, QRICH1, RNF19B, PRICKLE1, ZPR1, RAD21, CORO2A, MPHOSPH6, CTNNA1, MRPL19, DGCR2, LAMC3, DGKZ, EIF2AK2, CBX4, GPSM3, AJUBA, ZRANB2, FLT3LG, ECHDC1, ALG12, PARP12, AFG3L2, MMP19,
DUSP18, GNPTAB, EFR3A, GTPBP1, SMARCD3, MRC2, ANO10, KRTCAP2, MAP3K3, NCAPD3, CEMIP2, SMOX, RILPL1, ATXN7L3, PILRA, DHFR, E2F2, TNS3, TP53BP1, TK2, MYCBP2, ADAM19, FAM3C, SERPINE2, QKI,
SDHAF3, GGCX, ANO8, SLC25A23, NUP133, SYNGAP1, BCAT1, CSAG3, GYG1, LIMK1, CTSB, NMRK1, SIDT2, NRAS, BCLAF1, ARL2BP, PCYOX1, RBMX2, HNRNPA1, USP4, FNDC3B, ZNF771, RAP1A, PTTG1IP, GART,
POLR2A, CELSR3, PLCB2, IKBKB, HNRNPF, RNF187, CNOT2, CBLL1, URI1, ABHD5, LARP4, ANKRD11, TMEM187, NRGN, NUP88, SSR1, TUSC3, COPS3, CFH, HYLS1, ENTPD4, SMG7, DHRS1, HSPB8, XRRA1,
NMT2, SCFD2, CCDC6, AP1S2, LMNB2, BCL11A, TIMP3, CASTOR2, NCKAP1, LCTL, ANAPC1, CLSPN, PON2, MRPS9, DEPDC1B, HNRNPA2B1, ATP6V1D, HECW1, ASPM, PGM1, UBE2D1, MRFAP1L1, ZNF133, PRKX, SMARCC2,
SLC30A5, CCDC14, ZNF691, MMADHC, RHOA, LCMT2, PPP4R3A, HS1BP3, DPCD, C1D, TMEM45A, HGH1, LYRM1, HDAC6, RASGRF1, MCM3, ZNF627, DDX52, PFAS, SFSWAP, LSM12, TBC1D22A, INAFM1, MED13, FRMD6,
TEFM, KLHL22, VCP, UPF1, PIGN, FGF23, IVNS1ABP, NF1, TADA1, BEND7, SERPINH1, STAU1, OAT, PROC, PRICKLE2, SLC35E2B, STK11IP, MSL3, NABP1, AKIRIN2, ZFYVE27, AKAP8, WDR82, DGUOK, RAB29,
COPS2, ARRDC2, DNAL1, PCNP, CDC42BPB, VPS53, PAFAH1B1, EPAS1, GALNT14, KLHL42, CDKN3, DIP2B, INTS9, NR3C1, SETD3, SEC23B, DCBLD2, TGFBRAP1, TCF25, TMEM120B, UTP11, NOA1, FYTTD1, SFT2D2, U2AF2,
ERMARD, CREBL2, CLSTN1, PPID, DEGS1, EPDR1, UBE3C, EARS2, AP1G1, TTF1, ACTR2, MBNL1, NFIX, AMZ2, KANSL1, ALDH18A1, MAPRE1, SLC35G1, MAP4, GNA13, MAGEA11, TASOR2, CERS2, NUDCD1, SUMO2,
MAGEA3, RAMP2, PLK4, CLTC, CENPS-CORT, CARD8, SGSM2, R3HCC1L, AP2A2, BDH2, AZIN1, PITPNB, ADARB1, GBA2, NDN, RASSF2, RAB1A, POLR2K, SFT2D3, ACSF2, ANKHD1-EIF4EBP3, TBP, ZXDB, GALNS, SYTL3,
PBRM1, EXO5, SEPTIN8, DPYSL3, MTHFSD, ETV5, MCL1, PSMD10, LNP1, PTPMT1, KLHL17, TFRC, C5orf15, LCK, VTA1, PLA2G15, RBM4, TSPYL5, MTRR, IL10RB, KMT2E, COG5, CLIP1, NEMF, CCDC28B,
SEC62, AKIRIN1, L3MBTL2, SUGCT, COX20, RHBDD2, REV1, BCL2L1, PNISR, VPS11, PHC1, KDM5C, METTL16, RAD50, COG2, ENTR1, USP39, ACVR1, HMG20A, RWDD2B, ANAPC10, ERCC8, SMURF2, IMP4, COLEC11,
EFHC1, ZNF512, TVP23C-CDRT4, HIP1, EDC4, DYNC1H1, NEIL1, MND1, ZNF613, KTN1, ASB8, SFXN5, TTLL10, NOP9, WNT5A, IL15, FBXO10, MUC4, DIAPH3, KIF3B, CAPN10, MSLN, SNRNP40, CARD10, YTHDC1,
ZFP91, DENND1A, GRK5, TCTN2, PROCR, STRA6, ANAPC5, NAPSA, ZNF106, ZNF500, MINDY4, RYK, NFKB1, TIMCC, PRR7, BORCS7, HECTD4, PRPF38A, HSP90AA1, TMEM138, SAAL1, TRDMT1, NUDT9, SEPTIN9, THAP12,
PANK2, PPIL3, RND3, UBXN11, ZSCAN18, ZNF528, OSGIN1, SLC5A6, SLC22A5, EFNA4, FUCA1, MED10, MAPK1IP1L, SLC35B1, NDC1, UBAP1, IL7R, CHERP, DERL1, RASGEF1C, RHOBTB1, SULT1A1, CAMK4, FASTKD2, NCOA4,
RAB4B, ING1, STAT2, SUDS3, ZNF821, ARCN1, KRT33B, CAMSAP1, SLC2A11, SMARCA4, ABHD6, ARHGAP1, ZNF655, SYNRG, ANAPC7, RDH14, SLC39A6, GPR39, DDR1, DNAJC5, MIER2, PLEKHG3, ARHGEF10, DCAF4, EIF3H,
QSER1, ZKSCAN8, ENGASE, MOSMO, CNOT8, L2HGDH, BCAS2, ZSWIM6, MED15, HLA-E, AKAP9, WDFY1, CDC6, DNAJC1, EMG1, PCBP1, GMPPB, NDE1, MAPK9, CSNK1G2, HNMT, CCDC50, CLIP4, ZFYVE16, UBE2O,
CPSF2, SIRT3, CTR9, ESYT2, USP46, SLK, DHX29, ARFGEF3, RIOK1, ATP1B3, AUNIP, BABAM2, ATP5PB, SREK1IP1, LAMC1, NPR2, EIF4A3, SLC25A2, TMEM126B, RIPOR1, CHURC1-FNTB, PTPRK, IFRD1, DMTF1, TPR,
SLC35A2, RHEBL1, SLC6A16, LIN37, KLF6, DPH3, B4GAT1, DBF4, KSR1, SH2B2, FSD1, CMBL, RRP8, SEC22A, PHACTR2, ZNF598, C5orf22, KCNK1, CHD6, FDXACB1, DNMT1, DNAJB1, COQ2, OGG1, PIDD1,
ZNF250, DAB2, CERS6, COMMD8, CHMP2A, ETFA, ARF1, HJURP, RPRD1A, DTX3L, GPX3, RIN2, RASGEF1A, LZIC, RERE, CAMK1D, PKIB, PLD3, DNM1L, ZNF584, SGO2, REXO5, BORCS8, TNS1, ZBTB2,
MBD4, GINS4, UNG, SRGAP2B, PTCD1, SLC6A6, ECM1, FAM168A, NUBP2, SPANXA2, DYRK1A, MCAM, STON2, PTPN11, DUSP12, PLRG1, LIMD2, NR6A1, TUBGCP6, MED25, TXNL1, CDK5RAP2, NANOS1, ARTN, FKBP5,
IDH3A, HUWE1, SH3RF2, FAM149B1, PID1, MIS12, TTC31, CECR2, CENPI, REST, SERINC1, GGA3, RRP1B, GABRA5, DYRK2, FAN1, NCKAP5L, RNF135, CRLF3, C8orf88, NAPG, PIGC, NCAPD2, SMG1, SLC35E1,
WWC2, CDCA7, TUSC1, NUP58, YWHAH, KIF26A, BNIP3, LRP10, KMT2A, KLHL2, LPIN1, XDH, NDUFA10, SEPTIN10, CD59, MGA, EDA2R, CFAP298, SYTL2, SH3GLB1, KLHL9, WEE1, NFS1, PITPNA, TELO2,
CNPY4, MRPS10, TMEM177, INPP4B, CCDC112, NPTN, LOXL2, PLEKHG4B, ZNF780A, TMCO4, NLN, BLOC1S5, ZNF519, MMGT1, VRK2, LZTS1, ZSWIM8, CX3CL1, PATZ1, C8orf76, TIMM23, UBASH3B, MEF2D, SYNE2, VDAC3,
VASH1, TNIK, GADD45A, RNF149, NUDCD2, GBE1, PHETA2, IGFBP5, BECN1, PIP4K2B, PTPRM, DCAF12L1, CLUH, HNRNPM, TMEM39A, NOL6, PDIA3, PHF3, NUP54, SUCLA2, SNCA, ZMYM2, LMBR1, ZCRB1, DPY19L1,
FURIN, BCAM, RAPH1, ZNRF2, IFFO2, GPSM1, LYSMD2, PRRC2A, LTBP4, CHCHD4, ARHGAP21, SETMAR, SFMBT1, KALRN, ZC3H18, CCN2, ANKFY1, CDYL, DDX11, IL13RA1, SMARCA5, SNCG, CAVIN2, MNT, N4BP2L2,
COX7B, CCNG1, MYO7A, UCHL5, CRELD2, DTD1, SFXN2, GGPS1
